Gene set: practolol-4603
Species: Homo sapiens
Database: Harmonizome dataset CMAP Signatures of Differentially Expressed Genes for Small Molecules
Set type: small molecule perturbation
Association: gene-small molecule associations by differential expression of gene following small molecule perturbation
Measurement: gene expression by microarray

Increased expression (100):
- ABO (ABO, alpha 1-3-N-acetylgalactosaminyltransferase and alpha 1-3-galactosyltransferase)
- ACVR1B (activin A receptor type 1B)
- ADGRB1 (adhesion G protein-coupled receptor B1)
- ADRB3 (adrenoceptor beta 3)
- AGAP2 (ArfGAP with GTPase domain, ankyrin repeat and PH domain 2)
- APOA2 (apolipoprotein A2)
- AQP4 (aquaporin 4)
- ARHGAP15 (Rho GTPase activating protein 15)
- ARNT2 (aryl hydrocarbon receptor nuclear translocator 2)
- BCL2L10 (BCL2 like 10)
- BGN (biglycan)
- CACNG4 (calcium voltage-gated channel auxiliary subunit gamma 4)
- CCL22 (C-C motif chemokine ligand 22)
- CD101 (CD101 molecule)
- CD58 (CD58 molecule)
- CD6 (CD6 molecule)
- CDKN1C (cyclin dependent kinase inhibitor 1C)
- CLEC1A (C-type lectin domain family 1 member A)
- CLTC (clathrin heavy chain)
- CYP2D6 (cytochrome P450 family 2 subfamily D member 6 (gene/pseudogene))
- CYP4F2 (cytochrome P450 family 4 subfamily F member 2)
- DICER1 (dicer 1, ribonuclease III)
- DRD2 (dopamine receptor D2)
- DYRK1A (dual specificity tyrosine phosphorylation regulated kinase 1A)
- EDNRB (endothelin receptor type B)
- FCGR2A (Fc gamma receptor IIa)
- FES (FES proto-oncogene, tyrosine kinase)
- FGF18 (fibroblast growth factor 18)
- FLT1 (fms related receptor tyrosine kinase 1)
- FUS (FUS DNA/RNA binding protein)
- GIPR (gastric inhibitory polypeptide receptor)
- GNAT1 (G protein subunit alpha transducin 1)
- GPR143 (G protein-coupled receptor 143)
- GUCY2C (guanylate cyclase 2C)
- HEPH (hephaestin)
- HEXIM1 (HEXIM P-TEFb complex subunit 1)
- HFE (homeostatic iron regulator)
- HLA-DQB1 (major histocompatibility complex, class II, DQ beta 1)
- HNRNPDL (heterogeneous nuclear ribonucleoprotein D like)
- HOXD3 (homeobox D3)
- HTR7 (5-hydroxytryptamine receptor 7)
- IGF1 (insulin like growth factor 1)
- IGKC (immunoglobulin kappa constant)
- IHH (Indian hedgehog signaling molecule)
- KANSL3 (KAT8 regulatory NSL complex subunit 3)
- KLHL25 (kelch like family member 25)
- KNG1 (kininogen 1)
- KRT12 (keratin 12)
- LILRA5 (leukocyte immunoglobulin like receptor A5)
- LILRB3 (leukocyte immunoglobulin like receptor B3)
- LINC00652 (long independently transcribed non-coding RNA 652)
- LOC390998
- LRRN2 (leucine rich repeat neuronal 2)
- MAP3K1 (mitogen-activated protein kinase kinase kinase 1)
- MLLT10 (MLLT10 histone lysine methyltransferase DOT1L cofactor)
- NF1 (neurofibromin 1)
- NME8 (NME/NM23 family member 8)
- NOS1AP (nitric oxide synthase 1 adaptor protein)
- NPFF (neuropeptide FF-amide peptide precursor)
- OR7E24 (olfactory receptor family 7 subfamily E member 24)
- OSGIN2 (oxidative stress induced growth inhibitor family member 2)
- OVOL1 (ovo like transcriptional repressor 1)
- PADI4 (peptidyl arginine deiminase 4)
- PAX3 (paired box 3)
- PDLIM3 (PDZ and LIM domain 3)
- PHC3 (polyhomeotic homolog 3)
- PLEKHH3 (pleckstrin homology, MyTH4 and FERM domain containing H3)
- PLN (phospholamban)
- PRSS50 (serine protease 50)
- PSG9 (pregnancy specific beta-1-glycoprotein 9)
- PYHIN1 (pyrin and HIN domain family member 1)
- RDH5 (retinol dehydrogenase 5)
- RIMS3 (regulating synaptic membrane exocytosis 3)
- RNF126P1 (ring finger protein 126 pseudogene 1)
- RS1 (retinoschisin 1)
- SAPCD1 (suppressor APC domain containing 1)
- SERPINA10 (serpin family A member 10)
- SH2D1A (SH2 domain containing 1A)
- SLAMF7 (SLAM family member 7)
- SLC22A2 (solute carrier family 22 member 2)
- SLC4A5 (solute carrier family 4 member 5)
- STXBP5L (syntaxin binding protein 5L)
- SULT2A1 (sulfotransferase family 2A member 1)
- TACR1 (tachykinin receptor 1)
- TNFRSF25 (TNF receptor superfamily member 25)
- TOX3 (TOX high mobility group box family member 3)
- TP53I11 (tumor protein p53 inducible protein 11)
- TPM1 (tropomyosin 1)
- TSBP1 (testis expressed basic protein 1)
- UST (uronyl 2-sulfotransferase)
- VAMP1 (vesicle associated membrane protein 1)
- VAMP5 (vesicle associated membrane protein 5)
- VIPR2 (vasoactive intestinal peptide receptor 2)
- VTCN1 (V-set domain containing T cell activation inhibitor 1)
- WIPF1 (WAS/WASL interacting protein family member 1)
- WNT2B (Wnt family member 2B)
- ZHX3 (zinc fingers and homeoboxes 3)
- ZNF3 (zinc finger protein 3)
- ZNF549 (zinc finger protein 549)
- ZNF814 (zinc finger protein 814)

Decreased expression (98):
- AARSD1 (alanyl-tRNA synthetase domain containing 1)
- ABHD17B (abhydrolase domain containing 17B, depalmitoylase)
- ABTB2 (ankyrin repeat and BTB domain containing 2)
- ADPRM (ADP-ribose/CDP-alcohol diphosphatase, manganese dependent)
- AKR1B1 (aldo-keto reductase family 1 member B)
- ALG12 (ALG12 alpha-1,6-mannosyltransferase)
- ANKHD1 (ankyrin repeat and KH domain containing 1)
- ANKZF1 (ankyrin repeat and zinc finger peptidyl tRNA hydrolase 1)
- APBB3 (amyloid beta precursor protein binding family B member 3)
- BAHCC1 (BAH domain and coiled-coil containing 1)
- BCAS3 (BCAS3 microtubule associated cell migration factor)
- C9orf40 (chromosome 9 open reading frame 40)
- CDADC1 (cytidine and dCMP deaminase domain containing 1)
- CFAP44 (cilia and flagella associated protein 44)
- CLDN4 (claudin 4)
- CTSO (cathepsin O)
- DEAF1 (DEAF1 transcription factor)
- DHX35 (DEAH-box helicase 35)
- DHX57 (DExH-box helicase 57)
- DNAL4 (dynein axonemal light chain 4)
- EGF (epidermal growth factor)
- EXOC2 (exocyst complex component 2)
- FBXO3 (F-box protein 3)
- FGF13 (fibroblast growth factor 13)
- FOXC1 (forkhead box C1)
- FZD8 (frizzled class receptor 8)
- GALNT12 (polypeptide N-acetylgalactosaminyltransferase 12)
- GAREM1 (GRB2 associated regulator of MAPK1 subtype 1)
- GCHFR (GTP cyclohydrolase I feedback regulator)
- GPHN (gephyrin)
- GTF3C4 (general transcription factor IIIC subunit 4)
- HOXA4 (homeobox A4)
- IGSF3 (immunoglobulin superfamily member 3)
- JCAD (junctional cadherin 5 associated)
- KATNBL1 (katanin regulatory subunit B1 like 1)
- KIF16B (kinesin family member 16B)
- KLHL3 (kelch like family member 3)
- KRT34 (keratin 34)
- LRRC42 (leucine rich repeat containing 42)
- LYL1 (LYL1 basic helix-loop-helix family member)
- LYPLA2P1 (LYPLA2 pseudogene 1)
- MAN2C1 (mannosidase alpha class 2C member 1)
- MB (myoglobin)
- MBTPS2 (membrane bound transcription factor peptidase, site 2)
- METTL25B (methyltransferase like 25B)
- MTERF4 (mitochondrial transcription termination factor 4)
- MXD3 (MAX dimerization protein 3)
- NBEAL2 (neurobeachin like 2)
- NDP (norrin cystine knot growth factor NDP)
- NEDD4 (NEDD4 E3 ubiquitin protein ligase)
- NMNAT2 (nicotinamide nucleotide adenylyltransferase 2)
- PAFAH1B2 (platelet activating factor acetylhydrolase 1b catalytic subunit 2)
- PAK6 (p21 (RAC1) activated kinase 6)
- PARP3 (poly(ADP-ribose) polymerase family member 3)
- PCOLCE (procollagen C-endopeptidase enhancer)
- PCYT2 (phosphate cytidylyltransferase 2, ethanolamine)
- PHC1 (polyhomeotic homolog 1)
- PIGL (phosphatidylinositol glycan anchor biosynthesis class L)
- PITPNM1 (phosphatidylinositol transfer protein membrane associated 1)
- PLA2G15 (phospholipase A2 group XV)
- PLCD1 (phospholipase C delta 1)
- PLD3 (phospholipase D family member 3)
- PLEKHO2 (pleckstrin homology domain containing O2)
- PRR15L (proline rich 15 like)
- PTGER2 (prostaglandin E receptor 2)
- PTGS2 (prostaglandin-endoperoxide synthase 2)
- PTPN13 (protein tyrosine phosphatase non-receptor type 13)
- RIN1 (Ras and Rab interactor 1)
- RIPK1 (receptor interacting serine/threonine kinase 1)
- RNF25 (ring finger protein 25)
- RRP9 (ribosomal RNA processing 9, U3 small nucleolar RNA binding protein)
- SCYL2 (SCY1 like pseudokinase 2)
- SENP2 (SUMO specific peptidase 2)
- SGPP1 (sphingosine-1-phosphate phosphatase 1)
- SH3GL2 (SH3 domain containing GRB2 like 2, endophilin A1)
- SKA1 (spindle and kinetochore associated complex subunit 1)
- SLC39A7 (solute carrier family 39 member 7)
- SLIT2 (slit guidance ligand 2)
- SMUG1 (single-strand-selective monofunctional uracil-DNA glycosylase 1)
- SPIDR (scaffold protein involved in DNA repair)
- STAC (SH3 and cysteine rich domain)
- STBD1 (starch binding domain 1)
- STK16 (serine/threonine kinase 16)
- SYTL2 (synaptotagmin like 2)
- TBL1XR1 (TBL1X/Y related 1)
- TIMM50 (translocase of inner mitochondrial membrane 50)
- TMEM120B (transmembrane protein 120B)
- TMEM242 (transmembrane protein 242)
- TRIP10 (thyroid hormone receptor interactor 10)
- TRMT9B (tRNA methyltransferase 9B (putative))
- TSPAN1 (tetraspanin 1)
- TTBK2 (tau tubulin kinase 2)
- UBAC1 (UBA domain containing 1)
- ZFHX3 (zinc finger homeobox 3)
- ZMAT5 (zinc finger matrin-type 5)
- ZNF227 (zinc finger protein 227)
- ZNF767P (zinc finger family member 767, pseudogene)
- ZNF770 (zinc finger protein 770)
